Gene list: LJP006 HCC515 24H-BI-2536-10
Species: Homo sapiens
Database: Enrichr library LINCS L1000 Chem Pert
Set type: genes differentially expressed after treatment with a drug or compound
Resource: https://clue.io/

Up-regulated or higher (135):
- HLA-DMA (major histocompatibility complex, class II, DM alpha)
- VDAC1 (voltage dependent anion channel 1)
- FUCA1 (alpha-L-fucosidase 1)
- SERPINA3 (serpin family A member 3)
- ACAT2 (acetyl-CoA acetyltransferase 2)
- IRF7 (interferon regulatory factor 7)
- CLIC3 (CLIC family member 3)
- H2BC21 (H2B clustered histone 21)
- ACLY (ATP citrate lyase)
- LDLR (low density lipoprotein receptor)
- WDR47 (WD repeat domain 47)
- TSC22D3 (TSC22 domain family member 3)
- FDFT1 (farnesyl-diphosphate farnesyltransferase 1)
- PTGDS (prostaglandin D2 synthase)
- HMGCR (3-hydroxy-3-methylglutaryl-CoA reductase)
- RYBP (RING1 and YY1 binding protein)
- SPTSSA (serine palmitoyltransferase small subunit A)
- CETN2 (centrin 2)
- DHCR24 (24-dehydrocholesterol reductase)
- NQO1 (NAD(P)H quinone dehydrogenase 1)
- EPHX1 (epoxide hydrolase 1)
- PI4KA (phosphatidylinositol 4-kinase alpha)
- FN1 (fibronectin 1)
- SKP1 (S-phase kinase associated protein 1)
- ENPP2 (ectonucleotide pyrophosphatase/phosphodiesterase 2)
- FASN (fatty acid synthase)
- BID (BH3 interacting domain death agonist)
- RRAGC (Ras related GTP binding C)
- FDPS (farnesyl diphosphate synthase)
- PCYOX1 (prenylcysteine oxidase 1)
- TIPARP (TCDD inducible poly(ADP-ribose) polymerase)
- HMOX1 (heme oxygenase 1)
- RPS4Y1 (ribosomal protein S4 Y-linked 1)
- SAT1 (spermidine/spermine N1-acetyltransferase 1)
- ASMTL (acetylserotonin O-methyltransferase like)
- ZKSCAN1 (zinc finger with KRAB and SCAN domains 1)
- ATP2B1 (ATPase plasma membrane Ca2+ transporting 1)
- RHOA (ras homolog family member A)
- MME (membrane metalloendopeptidase)
- ARL8B (ARF like GTPase 8B)
- ASS1 (argininosuccinate synthase 1)
- GPNMB (glycoprotein nmb)
- ATP6V0D1 (ATPase H+ transporting V0 subunit d1)
- LGMN (legumain)
- ME1 (malic enzyme 1)
- CLIC4 (CLIC family member 4)
- MSMO1 (methylsterol monooxygenase 1)
- H4C8 (H4 clustered histone 8)
- SFN (stratifin)
- COL2A1 (collagen type II alpha 1 chain)
- H2BC12 (H2B clustered histone 12)
- STXBP1 (syntaxin binding protein 1)
- MAP1LC3B (microtubule associated protein 1 light chain 3 beta)
- KLHL21 (kelch like family member 21)
- NSDHL (NAD(P) dependent 3-beta-hydroxysteroid dehydrogenase NSDHL)
- C6orf62 (chromosome 6 open reading frame 62)
- GRN (granulin precursor)
- DNAJB1 (DnaJ heat shock protein family (Hsp40) member B1)
- CYP51A1 (cytochrome P450 family 51 subfamily A member 1)
- NEU1 (neuraminidase 1)
- FADS2 (fatty acid desaturase 2)
- LPIN1 (lipin 1)
- FAM117A (family with sequence similarity 117 member A)
- H2AC8 (H2A clustered histone 8)
- ALDOC (aldolase, fructose-bisphosphate C)
- BRD2 (bromodomain containing 2)
- H2BC4 (H2B clustered histone 4)
- H2BC5 (H2B clustered histone 5)
- NPC1 (NPC intracellular cholesterol transporter 1)
- MAN1A1 (mannosidase alpha class 1A member 1)
- GDPD5 (glycerophosphodiester phosphodiesterase domain containing 5)
- CYP1B1 (cytochrome P450 family 1 subfamily B member 1)
- YPEL5 (yippee like 5)
- ACSL3 (acyl-CoA synthetase long chain family member 3)
- ATP6AP2 (ATPase H+ transporting accessory protein 2)
- IDH3G (isocitrate dehydrogenase (NAD(+)) 3 non-catalytic subunit gamma)
- PSAP (prosaposin)
- H2AC6 (H2A clustered histone 6)
- SCARB2 (scavenger receptor class B member 2)
- PLCG2 (phospholipase C gamma 2)
- EBP (EBP cholestenol delta-isomerase)
- LAMP2 (lysosome associated membrane protein 2)
- H3C10 (H3 clustered histone 10)
- H2BC12L (H2B clustered histone 12 like)
- CD9 (CD9 molecule)
- WASHC4 (WASH complex subunit 4)
- AKAP8L (A-kinase anchoring protein 8 like)
- ATP6AP1 (ATPase H+ transporting accessory protein 1)
- IDH1 (isocitrate dehydrogenase (NADP(+)) 1)
- H2AC25 (H2A clustered histone 25)
- KRT6A (keratin 6A)
- TKT (transketolase)
- TM7SF2 (transmembrane 7 superfamily member 2)
- LAMP1 (lysosome associated membrane protein 1)
- GREB1 (growth regulating estrogen receptor binding 1)
- FAM50A (family with sequence similarity 50 member A)
- ALDH2 (aldehyde dehydrogenase 2 family member)
- INSIG1 (insulin induced gene 1)
- SCD (stearoyl-CoA desaturase)
- GLS (glutaminase)
- PIAS1 (protein inhibitor of activated STAT 1)
- ADCY9 (adenylate cyclase 9)
- IDI1 (isopentenyl-diphosphate delta isomerase 1)
- KLHL24 (kelch like family member 24)
- DHCR7 (7-dehydrocholesterol reductase)
- CSTB (cystatin B)
- PIK3R3 (phosphoinositide-3-kinase regulatory subunit 3)
- HMGCS1 (3-hydroxy-3-methylglutaryl-CoA synthase 1)
- GABARAPL2 (GABA type A receptor associated protein like 2)
- HSD17B7 (hydroxysteroid 17-beta dehydrogenase 7)
- NXN (nucleoredoxin)
- ABHD2 (abhydrolase domain containing 2, acylglycerol lipase)
- TMEM41B (transmembrane protein 41B)
- BNIP3L (BCL2 interacting protein 3 like)
- ERG28 (ergosterol biosynthesis 28 homolog)
- IFI6 (interferon alpha inducible protein 6)
- RAPGEF2 (Rap guanine nucleotide exchange factor 2)
- SQLE (squalene epoxidase)
- H2BC8 (H2B clustered histone 8)
- HSPA1A (heat shock protein family A (Hsp70) member 1A)
- SC5D (sterol-C5-desaturase)
- IFI27 (interferon alpha inducible protein 27)
- RPP38 (ribonuclease P/MRP subunit p38)
- H1-2 (H1.2 linker histone, cluster member)
- H2BC7 (H2B clustered histone 7)
- EIF1AY (eukaryotic translation initiation factor 1A Y-linked)
- DDX3Y (DEAD-box helicase 3 Y-linked)
- PGD (phosphogluconate dehydrogenase)
- NCF2 (neutrophil cytosolic factor 2)
- LSS (lanosterol synthase)
- NPC2 (NPC intracellular cholesterol transporter 2)
- CCNG2 (cyclin G2)
- GSN (gelsolin)
- G6PD (glucose-6-phosphate dehydrogenase)
- MTSS1 (MTSS I-BAR domain containing 1)

Down-regulated or lower (141):
- MCM4 (minichromosome maintenance complex component 4)
- SGCE (sarcoglycan epsilon)
- COBL (cordon-bleu WH2 repeat protein)
- XBP1 (X-box binding protein 1)
- EMG1 (EMG1 N1-specific pseudouridine methyltransferase)
- LIMCH1 (LIM and calponin homology domains 1)
- CXCL2 (C-X-C motif chemokine ligand 2)
- TIMCC (TIM double twin CX3C motif chaperone)
- COL3A1 (collagen type III alpha 1 chain)
- IGFBP7 (insulin like growth factor binding protein 7)
- SPRY1 (sprouty RTK signaling antagonist 1)
- EFEMP1 (EGF-like fibulin extracellular matrix protein 1)
- S100P (S100 calcium binding protein P)
- TCERG1 (transcription elongation regulator 1)
- FCGBP (Fc gamma binding protein)
- RAD51AP1 (RAD51 associated protein 1)
- HOXA5 (homeobox A5)
- CXCL14 (C-X-C motif chemokine ligand 14)
- SRM (spermidine synthase)
- LIF (LIF interleukin 6 family cytokine)
- FHL2 (four and a half LIM domains 2)
- MCM6 (minichromosome maintenance complex component 6)
- C1S (complement C1s)
- LOX (lysyl oxidase)
- CDC25A (cell division cycle 25A)
- COL5A1 (collagen type V alpha 1 chain)
- TPBG (trophoblast glycoprotein)
- PCLAF (PCNA clamp associated factor)
- RAB25 (RAB25, member RAS oncogene family)
- GBP1 (guanylate binding protein 1)
- AEBP1 (AE binding protein 1)
- CHL1 (cell adhesion molecule L1 like)
- FEN1 (flap structure-specific endonuclease 1)
- COL4A2 (collagen type IV alpha 2 chain)
- KRT18 (keratin 18)
- PSMB8 (proteasome 20S subunit beta 8)
- HPGD (15-hydroxyprostaglandin dehydrogenase)
- PLAT (plasminogen activator, tissue type)
- ATF1 (activating transcription factor 1)
- EPCAM (epithelial cell adhesion molecule)
- F12 (coagulation factor XII)
- VAV3 (vav guanine nucleotide exchange factor 3)
- FOXF2 (forkhead box F2)
- TFF1 (trefoil factor 1)
- KRT7 (keratin 7)
- DDX21 (DExD-box helicase 21)
- PDGFRA (platelet derived growth factor receptor alpha)
- RFC4 (replication factor C subunit 4)
- HNRNPAB (heterogeneous nuclear ribonucleoprotein A/B)
- ARHGDIB (Rho GDP dissociation inhibitor beta)
- TIPIN (TIMELESS interacting protein)
- NME1 (NME/NM23 nucleoside diphosphate kinase 1)
- MTA1 (metastasis associated 1)
- CHEK1 (checkpoint kinase 1)
- P3H2 (prolyl 3-hydroxylase 2)
- HOXB2 (homeobox B2)
- PYCR1 (pyrroline-5-carboxylate reductase 1)
- CCL2 (C-C motif chemokine ligand 2)
- CXCL8 (C-X-C motif chemokine ligand 8)
- AMIGO2 (adhesion molecule with Ig like domain 2)
- CTSE (cathepsin E)
- TRIM14 (tripartite motif containing 14)
- ZWINT (ZW10 interacting kinetochore protein)
- F2RL1 (F2R like trypsin receptor 1)
- IGFBP4 (insulin like growth factor binding protein 4)
- LGALS3BP (galectin 3 binding protein)
- CCN1 (cellular communication network factor 1)
- SNRPE (small nuclear ribonucleoprotein polypeptide E)
- KRT8 (keratin 8)
- ELF3 (E74 like ETS transcription factor 3)
- IGFBP3 (insulin like growth factor binding protein 3)
- FOSL1 (FOS like 1, AP-1 transcription factor subunit)
- CDK4 (cyclin dependent kinase 4)
- SFXN1 (sideroflexin 1)
- COL4A1 (collagen type IV alpha 1 chain)
- NIBAN1 (niban apoptosis regulator 1)
- MOCOS (molybdenum cofactor sulfurase)
- MANSC1 (MANSC domain containing 1)
- DENND2D (DENN domain containing 2D)
- HES1 (hes family bHLH transcription factor 1)
- TSPAN8 (tetraspanin 8)
- UCK2 (uridine-cytidine kinase 2)
- LPAR1 (lysophosphatidic acid receptor 1)
- DKK1 (dickkopf Wnt signaling pathway inhibitor 1)
- CFI (complement factor I)
- MAPK13 (mitogen-activated protein kinase 13)
- CYB561 (cytochrome b561)
- TFPI2 (tissue factor pathway inhibitor 2)
- PLAC8 (placenta associated 8)
- RGS2 (regulator of G protein signaling 2)
- MRPL3 (mitochondrial ribosomal protein L3)
- MLLT11 (MLLT11 transcription factor 7 cofactor)
- IFI16 (interferon gamma inducible protein 16)
- MCM5 (minichromosome maintenance complex component 5)
- PFKP (phosphofructokinase, platelet)
- SPRY2 (sprouty RTK signaling antagonist 2)
- IL6 (interleukin 6)
- CKLF (chemokine like factor)
- GNG11 (G protein subunit gamma 11)
- FABP5 (fatty acid binding protein 5)
- SPINK1 (serine peptidase inhibitor Kazal type 1)
- NR2F1 (nuclear receptor subfamily 2 group F member 1)
- COL5A2 (collagen type V alpha 2 chain)
- TCN1 (transcobalamin 1)
- NOP16 (NOP16 nucleolar protein)
- HLA-DQB1 (major histocompatibility complex, class II, DQ beta 1)
- TOX (thymocyte selection associated high mobility group box)
- ALDH1A3 (aldehyde dehydrogenase 1 family member A3)
- MCM2 (minichromosome maintenance complex component 2)
- TFDP1 (transcription factor Dp-1)
- C1R (complement C1r)
- IFRD2 (interferon related developmental regulator 2)
- PXDN (peroxidasin)
- PLPP2 (phospholipid phosphatase 2)
- MCM3 (minichromosome maintenance complex component 3)
- LAMB1 (laminin subunit beta 1)
- THBS2 (thrombospondin 2)
- KRT81 (keratin 81)
- POLE2 (DNA polymerase epsilon 2, accessory subunit)
- FST (follistatin)
- TFF2 (trefoil factor 2)
- MYC (MYC proto-oncogene, bHLH transcription factor)
- PLAAT4 (phospholipase A and acyltransferase 4)
- PNMA2 (PNMA family member 2)
- TRIP13 (thyroid hormone receptor interactor 13)
- UMPS (uridine monophosphate synthetase)
- PDE4B (phosphodiesterase 4B)
- AGR2 (anterior gradient 2, protein disulphide isomerase family member)
- CCDC86 (coiled-coil domain containing 86)
- DTL (denticleless E3 ubiquitin protein ligase adapter)
- GPRC5A (G protein-coupled receptor class C group 5 member A)
- MGST2 (microsomal glutathione S-transferase 2)
- MXRA5 (matrix remodeling associated 5)
- HOXB7 (homeobox B7)
- ARL4C (ARF like GTPase 4C)
- PPIF (peptidylprolyl isomerase F)
- FSTL1 (follistatin like 1)
- GBP2 (guanylate binding protein 2)
- GPC3 (glypican 3)
- RCN1 (reticulocalbin 1)
- CALR (calreticulin)
